Organism: Homo sapiens
Source: Enrichr library LINCS L1000 Chem Pert
Set type: genes differentially expressed after treatment with a drug or compound
Resource: https://clue.io/

Up-regulated or higher (10):
- CBLL1 (Cbl proto-oncogene like 1)
- AURKA (aurora kinase A)
- ADCY9 (adenylate cyclase 9)
- SNCA (synuclein alpha)
- FLJ42627 (uncharacterized LOC645644)
- ALDH18A1 (aldehyde dehydrogenase 18 family member A1)
- ASRGL1 (asparaginase and isoaspartyl peptidase 1)
- BTF3P11 (basic transcription factor 3 pseudogene 11)
- C2CD5 (C2 calcium dependent domain containing 5)
- ADH5 (alcohol dehydrogenase 5 (class III), chi polypeptide)

Down-regulated or lower (12):
ARHGAP28, GDPD5, CDKN2D, AKT1, ATF1, CLDN7, CHD8, COCH, CLTB, CARMIL1, DLEC1, HNRNPH3

Gene list: CPC001 PC3 24H-jte 907-10.0
